Organism: Rattus norvegicus
Source: Enrichr library DrugMatrix
Set type: genes differentially expressed in rat or human cells and tissues after a compound
Resource: https://ntp.niehs.nih.gov/drugmatrix/

Up-regulated or higher (184):
Abcb6, Acox1, Adam15, Akap17a, Als2cl, Anpep, Arhgef18, Arhgef3, Arrb2, Azi2, Banf1, Baz1a, Baz1b, Btrc, C17h6orf62-ps1, C2, Cbln2, Ccnl1, Cdk1, Ceacam1, Cert1, Chchd3, Chst10, Cib1, Cic,
Cltc, Cnot9, Col1a1, Col6a3, Cops4, Cotl1, Cox7b, Cr1l, Cs, Ctbp1, Ctla2a, Ctnnal1, Degs1, Dek, Dennd4b, Dpp7, Dusp2, Dusp7, Dynll1, Eapp, Eif4e2, Emb, F5, Fam111a, Fam120a,
Fam76a, Fbxo9, Fgl2, Fhl1, Flna, Foxm1, Ggh, Ghdc, Git2, Glod5, Glul, Gmfg, Gripap1, Hexa, Hmga2, Hspa5, Hypk, Ibsp, Il16, Impact, Irf1, Kansl1l, Kcnn4, Kdelr2, Khdc4,
Kifc1, Kmt2b, Kmt5c, Lamp1, Lars1, Lcp1, Lgals3, Lig1, Lilrb3, LOC100910973, Map4k2, Marchf6, Mavs, Mcm3ap, Mgat3, Mgmt, Mknk1, Morc3, Mphosph8, Myof, Nlgn2, Npy, Nup210, Pabir1, Pan3,
Papss1, Pcsk7, Pdlim1, Pgam1, Pih1d1, Pitrm1, Pklr, Pmvk, Prc1, Prpf38b, Prpf39, Prps1, Prr13, Prr14, Psma2, Ptpn18, Pts, Pyroxd2, Rasa3, Rassf4, Rb1, Rbis, Rbm10, Rbm18, Rbm39,
Resf1, Rheb, Rnase4, Rnasel, Rnpc3, Rraga, RT1-Da, RT1-DMb, Scamp2, Sdcbp, Sert1, Sike1, Slc16a1, Slc35b3, Slc37a4, Slc39a8, Slc9d1, Slu7, Smad5, Smap2, Sparc, Spcs3, Sptbn1, Srsf11, Stard7,
Stk10, Stradb, Strip1, Swi5, Syk, Taldo1, Tap1, Tbce, Tes, Tjap1, Tlnrd1, Tmed9, Tnfsf13, Tpm4, Tpt1, Trak2, Trim5, Tubb4b, Tyrobp, Ubl3, Uhrf2, Unc93b1, Usp33, Usp38, Vdac2,
Vim, Wbp2, Wdr1, Wdr13, Xpo1, Ypel4, Zfp36l2, Zfp598, Zfp644

Down-regulated or lower (416):
Trappc5, Cnppd1, Prph, Pfdn1, Bst1, Sft2d1, Ppp2r1b, Btf3, Use1, Polr2g, Dctpp1, Plac8, Gpnmb, Map2k1, S100a4, Nudt16l1, Tubb5, Uba2, Zfand6, Rpl10a, Creg1, Ltap1, Rbbp7, Rnps1, Csde1,
Sdhb, Ran, Trir, Mrpl45, Fcf1, Gsap, Fem1b, Ddx39a, Psma5, Eif3h, Prg2, Atp6ap2, Bcas2, Sf3a1, Papola, Pgap2, Arhgdib, Exosc5, Ctsz, LOC682398, Prdx1, Rps15, Sf3b2, Gdi2, C18h18orf32,
Tsc22d4, Lsm14a, Ccna2, Yju2b, Pfdn5, Hopx, Hmox1, Fam174a, Uqcrh, Cenpt, C1qb, Stmn1, Psma1, Bckdk, Khk, Snrpb, Eef1b2, Pitpnb, Gspt1, Dnajc9, Dhrs1, Sgf29, Atp1b3, Itm2c, Pnp,
Nme2, Osbpl9, Maf1, Immt, Alox5ap, Stt3b, Trim27, Fam117a, Rpl10, Psmd2, Lcn2, Fech, Npc2, Ppie, Sumo3, Scoc, Cuta, Calm2, Rpl6, Tmcc2, Ppa1, Nedd8, Papolb, Tprg1l, Hprt1,
Cope, Alas2, Rps10, Usp14, Tob2, Copz1, Ldhal1, Psmc4, Babam1, Abcb10, Cdc42, Atp5mc3, Ptpa, Sertad2, Fermt3, Rbm3, Psma6, Cdc42ep3, Lsm8, Blzf1, Gnb1, Eif2s2, Atp5f1a, Tln1, Clns1a,
Hnrnpk, Hmgn1, Slc25a3, Ndufb8, Son, Clta, Ybx3, Mmp14, Rps11, Acta2, Mrps12, Vps25, Pik3cd, Rack1, Mrfap1, Cmtm7, Urod, Snrnp27, Eri1, H2ax, Eif4g2, Ndufb11, Pglyrp1, Vwf, Rfx7,
Exosc7, Tmem14c, Ctsh, Dohh, Fcna, Timm13, Snrpel1, Wdr83os, Ip6k1, Rec114, Trim28, Gadd45gip1, Msl2, Exosc4, Cox5a, Pycr2, Dennd5a, Rpl39, Mthfd2, Ucp2, Tfrc, RGD1561181, Kel, Anp32a, Calm3,
Top1, Srm, Alad, Ssr2, S100a9, Mtch2, Sod1, Myh9, Ndufs7, Selenoh, Haus7, Rsad2, Lsp1, Btg2, Hmgb1, Pip4k2a, Arpc1b, Eef1g, Rpl23, Asb8, Serf2, Sec23b, Plbd2, Usp7, Ldha,
Supt16h, Snx5, Psmc1, Rnf10, Sec22b, Ptprj, Zfp36l1, Psmg1, Pecr, Selenof, Lrp1, Dnase1l3, Psmb3, Srgn, Mrpl27, Hdac1, Rrm1, Cnp, Acp5, Ndufaf8, Tmem263, Guk1, Hspa8, Bzw1, Ppp2r5c,
Rab8b, Anxa1, Cenatac, Cisd1, Eif2s1, Nnt, Rcor1, Fbl, Hmces, Ethe1, Cdkn2c, Atp5po, Nucks1, Mxd4, RGD1563521, Atp5mc2, Incenp, Rps19, Bpgm, Cxcl12, Ubqln4, Nap1l1, C1qa, Nsun2, Fbxl14,
Qki, Map4k3, Nr1h2, Lsm12, Txn1, Usp5, Cfl1, Cd63, Ppp1r18, Mat2b, Fcnb, Rpl32, Rps8, Memo1, LOC366772, Pef1, Tagln2, Ythdf1, Akr1a1, Cd53, Gapvd1, Ilk, Jmjd1c, Nap1l4, Grk2,
Sit1, Ndufb7, Ndel1, Abcf1, Lage3, Nfe2, Rps17, Cmpk1, Ca2, Atp5f1c, Hnrnpa1, Isca1, Mpst, Selenow, Cxxc5, Sec11a, LOC685548, Spc24, Carhsp1, Pcbp1, Ifrd2, Lyar, Abtb1, Rsl1d1, Kmt5a,
Brpf1, Anp32e, Rhog, Lrg1, Tardbp, Rexo2, Mkrn1, Xpo7, Psmc2, Mrpl9, Fen1, Pgls, Nop53, Cdc45, Gabarap, Etf1, Hspe1, C1qc, Gda, Mbd3, Ppp3r1, Psmd5, Prdx2, Slc48a1, Anapc5,
Csrp1, Acly, Pcyt1a, Mrpl17, Zfx, Arl6ip5, Cdv3l1, Ebf1, Ckap5, Rpl29, Nxt1, Rps20, Etnk1, Snx3, Jchain, Stmp1, Smox, Arl5c, Dnpep, Rpl12, Srsf5, Churc1, Ccl6, Capg, Chordc1,
Puf60, Pkib, Marcksl1, Fth1, Ccni, Rpsa, C1h11orf58, Mrps23, Itpa, Tmem223, Eva1b, Bloc1s2, Trnt1, Psme2, Fam89b, Commd8, Racgap1, Vdac3, Coa5, Pgk1, Pygo2, Atp5mc1, Macroh2a1, Txnip, Psmd4,
Gss, Eps8, Mdh2, Sub1, Mki67, Cnot8, Dut, Trappc1, Cd37, Eef1e1, Mmp9, Psmb7, Lyz2, Chd4, Smim14, Ube2b, Cstb, Hmgb2, Atp5f1d, Mrpl18, Micos10, Arhgap45, Lyl1, Marcks, Limd2,
Arf5, Eif3g, Ndufa5, Raly, Hp, Gstp1, Npm1, Sdf4, Rps5, Btbd2, Adprs, Osgep, Ndufv2, Tuba1b, Eef2, Ubl4a

Gene list: Pentamidine-18 mg/kg in Saline-Rat-Bone marrow-3d
